Set: CPD001 MCF7 24H-morantel tartrate-10.0
Species: Homo sapiens
Database: Enrichr library LINCS L1000 Chem Pert
Set type: genes differentially expressed after treatment with a drug or compound
Resource: https://clue.io/

Up-regulated or higher (48):
- ABCA6 (ATP binding cassette subfamily A member 6)
- ADRA1A (adrenoceptor alpha 1A)
- APEH (acylaminoacyl-peptide hydrolase)
- ARHGEF10 (Rho guanine nucleotide exchange factor 10)
- ASAP2 (ArfGAP with SH3 domain, ankyrin repeat and PH domain 2)
- ATRAID (all-trans retinoic acid induced differentiation factor)
- ATXN2L (ataxin 2 like)
- CDK1 (cyclin dependent kinase 1)
- CDK10 (cyclin dependent kinase 10)
- CEP76 (centrosomal protein 76)
- CLN8 (CLN8 transmembrane ER and ERGIC protein)
- CPD (carboxypeptidase D)
- DDB1 (damage specific DNA binding protein 1)
- DNAI2 (dynein axonemal intermediate chain 2)
- EHBP1 (EH domain binding protein 1)
- EPB41L1 (erythrocyte membrane protein band 4.1 like 1)
- FAM50A (family with sequence similarity 50 member A)
- FOXM1 (forkhead box M1)
- GAS2 (growth arrest specific 2)
- HSPA1L (heat shock protein family A (Hsp70) member 1 like)
- IGKC (immunoglobulin kappa constant)
- IL16 (interleukin 16)
- IMPG1 (interphotoreceptor matrix proteoglycan 1)
- INHBE (inhibin subunit beta E)
- KNL1 (kinetochore scaffold 1)
- LILRB3 (leukocyte immunoglobulin like receptor B3)
- MDN1 (midasin AAA ATPase 1)
- MLEC (malectin)
- NEMP1 (nuclear envelope integral membrane protein 1)
- NOL7 (nucleolar protein 7)
- NR0B2 (nuclear receptor subfamily 0 group B member 2)
- NR4A1 (nuclear receptor subfamily 4 group A member 1)
- ORC1 (origin recognition complex subunit 1)
- PGAM1 (phosphoglycerate mutase 1)
- PIGF (phosphatidylinositol glycan anchor biosynthesis class F)
- PLCE1 (phospholipase C epsilon 1)
- PPFIBP2 (PPFIB scaffold protein 2)
- RAD50 (RAD50 double strand break repair protein)
- SHTN1 (shootin 1)
- SIGLEC8 (sialic acid binding Ig like lectin 8)
- SLC29A1 (solute carrier family 29 member 1 (Augustine blood group))
- SLC38A7 (solute carrier family 38 member 7)
- SPICE1 (spindle and centriole associated protein 1)
- SRC (SRC proto-oncogene, non-receptor tyrosine kinase)
- TAPBPL (TAP binding protein like)
- TDRD3 (tudor domain containing 3)
- WFDC8 (WAP four-disulfide core domain 8)
- ZSWIM8 (zinc finger SWIM-type containing 8)

Down-regulated or lower (94):
ABCC6 ABCD1 ABR ACTG1 ADAMTSL3 ADSL ADSS2 AKAP7 AKT2 ANXA11 APOOL ATF7IP BACE2 BCLAF1 BLVRA BMP3 BSPRY CACNB1 CAMK2A CAMK2B CASP10 CAV1 CCDC25 CCL18 CCL5
CDK16 CHD3 CHRNG CLCN7 CORO1A CREBZF CRLF3 CROCC CSGALNACT2 CTNNA1 CXCL13 CXCR3 CYB561 DBP DDX19A DDX27 DENND3 DKK3 DLEC1 DNAJC2 DRD1 EBP EFNA5 EHMT1 ELK1
EMC9 EML3 FAM163A FAM53B FBRS FFAR2 FLOT1 FRZB FZD7 GART GATA3 GNAS GTF3C2 H2BC8 HADHB HGFAC HIVEP2 IL1R1 INPP1 IPO13 KHDC4 LSR LYN NALF2 NFE2L2
NUP93 PGAP4 PGRMC1 PHKB PIN1 PROM1 RETREG2 RSRP1 RXYLT1 WASHC4 WIPF2 WIPI1 ZNF586 ZNF783 ZNF79 ZNHIT2 ZNHIT6 ZPBP ZSCAN12
